Organism: Homo sapiens
Source: Enrichr library LINCS L1000 Chem Pert
Set type: genes differentially expressed after treatment with a drug or compound
Resource: https://clue.io/

Up-regulated or higher (14):
ATF1 HOMER2 NFIB DSP RASA1 CRY2 BAHCC1 CTNNAL1 PDHX HNRNPH3 ELK4 HES1 SMNDC1 TCF12

Down-regulated or lower (20):
DENR, CA4, ASAP3, HGD, HDGFL3, CGREF1, OSBPL7, ATXN7L1, AKIRIN2-AS1, CLCNKB, WASHC3, AKR1A1, PHGDH, ARHGAP22, MVB12B, IQGAP1, BEGAIN, LRPAP1, HDAC6, NAV2

Set: CPC004 PC3 6H-pioglitazone hydrochloride-10.0
